Set: BRD-A58767537_afatinib_MCF10A_3_h_0.04_um
Species: Homo sapiens
Database: Harmonizome dataset LINCS L1000 CMAP Signatures of Differentially Expressed Genes for Small Molecules
Set type: small molecule perturbation
Association: gene-small molecule associations by differential expression of gene following small molecule perturbation
Measurement: gene expression by L1000 assay

Increased expression (65):
1060P11.3, AKR1C1, AKR1C2, AKR1C3, C7, CDK16, CDK2AP2, CDKN1B, CITED2, CLU, COBLL1, COG7, COL3A1, CRYAB, CXCL12, DCN, EDNRB, ENPP2, FGFR3, GJA1, GLUL, GPNMB, GPRC5B, GPX3, H1-2,
H2BC8, HLA-DPB1, HOXA5, HOXC6, HSD17B2, ID2, IQGAP2, ITM2A, KRT7, LAMP5, LOC100505650, LOX, LUM, LYPD3, NEU1, NHERF1, NNMT, NUPR1, PAPSS2, PIR, PPP1R3C, PROM1, PTGDS, RARRES2, RGS2,
RRAGD, SDC2, SESN1, SKAP2, SLC1A1, SUV39H1, TCF4, TIMM17B, TMT1A, TNFSF10, TRIM29, TSC22D3, UGDH, VAV3, VCAM1

Decreased expression (115):
- ADO (2-aminoethanethiol dioxygenase)
- ADORA2B (adenosine A2b receptor)
- ALDH1A3 (aldehyde dehydrogenase 1 family member A3)
- ANKRD11 (ankyrin repeat domain 11)
- AREG (amphiregulin)
- ARHGEF2 (Rho/Rac guanine nucleotide exchange factor 2)
- AZU1 (azurocidin 1)
- BHLHE40 (basic helix-loop-helix family member e40)
- CAMK2N1 (calcium/calmodulin dependent protein kinase II inhibitor 1)
- CARD10 (caspase recruitment domain family member 10)
- CASP10 (caspase 10)
- CCL20 (C-C motif chemokine ligand 20)
- CCN1 (cellular communication network factor 1)
- CCN2 (cellular communication network factor 2)
- CCND1 (cyclin D1)
- CD24 (CD24 molecule)
- CDC42EP3 (CDC42 effector protein 3)
- CDCA4 (cell division cycle associated 4)
- CEACAM6 (CEA cell adhesion molecule 6)
- CHD7 (chromodomain helicase DNA binding protein 7)
- CLC (Charcot-Leyden crystal galectin)
- CRISP3 (cysteine rich secretory protein 3)
- CSNK1E (casein kinase 1 epsilon)
- CXCL1 (C-X-C motif chemokine ligand 1)
- CXCL3 (C-X-C motif chemokine ligand 3)
- CXCL8 (C-X-C motif chemokine ligand 8)
- DNMBP (dynamin binding protein)
- DUSP4 (dual specificity phosphatase 4)
- DUSP5 (dual specificity phosphatase 5)
- DUSP6 (dual specificity phosphatase 6)
- EFNB2 (ephrin B2)
- EGR1 (early growth response 1)
- EGR2 (early growth response 2)
- EGR3 (early growth response 3)
- ELK3 (ETS transcription factor ELK3)
- EMP1 (epithelial membrane protein 1)
- ENC1 (ectodermal-neural cortex 1)
- EPHA2 (EPH receptor A2)
- EREG (epiregulin)
- ETS2 (ETS proto-oncogene 2, transcription factor)
- ETV5 (ETS variant transcription factor 5)
- F2RL1 (F2R like trypsin receptor 1)
- F3 (coagulation factor III, tissue factor)
- FHL2 (four and a half LIM domains 2)
- FOSL1 (FOS like 1, AP-1 transcription factor subunit)
- FOXD1 (forkhead box D1)
- G0S2 (G0/G1 switch 2)
- GDF15 (growth differentiation factor 15)
- GEM (GTP binding protein overexpressed in skeletal muscle)
- HBEGF (heparin binding EGF like growth factor)
- HES1 (hes family bHLH transcription factor 1)
- HMGA2 (high mobility group AT-hook 2)
- HOXA10 (homeobox A10)
- IER2 (immediate early response 2)
- IER3 (immediate early response 3)
- IGF2BP3 (insulin like growth factor 2 mRNA binding protein 3)
- IGHM (immunoglobulin heavy constant mu)
- IL1A (interleukin 1 alpha)
- IL1B (interleukin 1 beta)
- ITGA2 (integrin subunit alpha 2)
- ITGA6 (integrin subunit alpha 6)
- ITGA7 (integrin subunit alpha 7)
- JUN (Jun proto-oncogene, AP-1 transcription factor subunit)
- KLF10 (KLF transcription factor 10)
- LCN2 (lipocalin 2)
- LDLR (low density lipoprotein receptor)
- LGR5 (leucine rich repeat containing G protein-coupled receptor 5)
- LIF (LIF interleukin 6 family cytokine)
- LPXN (leupaxin)
- LRIG1 (leucine rich repeats and immunoglobulin like domains 1)
- MAFF (MAF bZIP transcription factor F)
- MAP1B (microtubule associated protein 1B)
- MAT2A (methionine adenosyltransferase 2A)
- MICAL2 (microtubule associated monooxygenase, calponin and LIM domain containing 2)
- MMD (monocyte to macrophage differentiation associated)
- MX1 (MX dynamin like GTPase 1)
- MYC (MYC proto-oncogene, bHLH transcription factor)
- NET1 (neuroepithelial cell transforming 1)
- NETO2 (neuropilin and tolloid like 2)
- NR4A1 (nuclear receptor subfamily 4 group A member 1)
- NR4A2 (nuclear receptor subfamily 4 group A member 2)
- NT5E (5'-nucleotidase ecto)
- NTRK2 (neurotrophic receptor tyrosine kinase 2)
- OLFM4 (olfactomedin 4)
- PDP1 (pyruvate dehydrogenase phosphatase catalytic subunit 1)
- PER2 (period circadian regulator 2)
- PHLDA1 (pleckstrin homology like domain family A member 1)
- PHLDA2 (pleckstrin homology like domain family A member 2)
- PLAU (plasminogen activator, urokinase)
- PLAUR (plasminogen activator, urokinase receptor)
- PRSS3 (serine protease 3)
- PTPN12 (protein tyrosine phosphatase non-receptor type 12)
- RBP4 (retinol binding protein 4)
- SDC4 (syndecan 4)
- SERPINB2 (serpin family B member 2)
- SH2B3 (SH2B adaptor protein 3)
- SLC20A1 (solute carrier family 20 member 1)
- SMAD3 (SMAD family member 3)
- SMURF2 (SMAD specific E3 ubiquitin protein ligase 2)
- SOX11 (SRY-box transcription factor 11)
- SOX9 (SRY-box transcription factor 9)
- SPRY2 (sprouty RTK signaling antagonist 2)
- SPRY4 (sprouty RTK signaling antagonist 4)
- SPTBN1 (spectrin beta, non-erythrocytic 1)
- SRRM2 (serine/arginine repetitive matrix 2)
- STEAP1 (STEAP family member 1)
- STX1A (syntaxin 1A)
- TM4SF1 (transmembrane 4 L six family member 1)
- TNC (tenascin C)
- TNFAIP3 (TNF alpha induced protein 3)
- TNFRSF12A (TNF receptor superfamily member 12A)
- UPP1 (uridine phosphorylase 1)
- VEGFA (vascular endothelial growth factor A)
- ZFP36 (ZFP36 zinc finger CCCH-type)
- ZFP36L1 (ZFP36 like 1 zinc finger CCCH-type)
